Set: idazoxan-6747
Species: Homo sapiens
Database: Harmonizome dataset CMAP Signatures of Differentially Expressed Genes for Small Molecules
Set type: small molecule perturbation
Association: gene-small molecule associations by differential expression of gene following small molecule perturbation
Measurement: gene expression by microarray

Increased expression (99):
- MARK1 (microtubule affinity regulating kinase 1)
- ADCY9 (adenylate cyclase 9)
- PTH1R (parathyroid hormone 1 receptor)
- PAX8 (paired box 8)
- NNMT (nicotinamide N-methyltransferase)
- CRYGD (crystallin gamma D)
- THPO (thrombopoietin)
- RHOT2 (ras homolog family member T2)
- ALK (ALK receptor tyrosine kinase)
- OAS1 (2'-5'-oligoadenylate synthetase 1)
- FBXW4P1 (F-box and WD repeat domain containing 4 pseudogene 1)
- MINDY1 (MINDY lysine 48 deubiquitinase 1)
- TK2 (thymidine kinase 2)
- PARVA (parvin alpha)
- NTRK2 (neurotrophic receptor tyrosine kinase 2)
- ATP8A2 (ATPase phospholipid transporting 8A2)
- ZC2HC1C (zinc finger C2HC-type containing 1C)
- ZNF117 (zinc finger protein 117)
- CADM1 (cell adhesion molecule 1)
- BTN3A2 (butyrophilin subfamily 3 member A2)
- RAB33A (RAB33A, member RAS oncogene family)
- TSPAN32 (tetraspanin 32)
- KNG1 (kininogen 1)
- GYG2 (glycogenin 2)
- CHAT (choline O-acetyltransferase)
- CD84 (CD84 molecule)
- ZNF688 (zinc finger protein 688)
- POU5F1B (POU class 5 homeobox 1B)
- OXCT2 (3-oxoacid CoA-transferase 2)
- HOXC11 (homeobox C11)
- CR1 (complement C3b/C4b receptor 1 (Knops blood group))
- BRF1 (BRF1 general transcription factor IIIB subunit)
- ZFAND5 (zinc finger AN1-type containing 5)
- LRRFIP1 (LRR binding FLII interacting protein 1)
- CDC42 (cell division cycle 42)
- PHF7 (PHD finger protein 7)
- ZNF268 (zinc finger protein 268)
- DICER1 (dicer 1, ribonuclease III)
- SLC16A5 (solute carrier family 16 member 5)
- MBL2 (mannose binding lectin 2)
- LGALS9 (galectin 9)
- FLOT1 (flotillin 1)
- S100A13 (S100 calcium binding protein A13)
- RPL35A (ribosomal protein L35a)
- RUNX1 (RUNX family transcription factor 1)
- ERAP1 (endoplasmic reticulum aminopeptidase 1)
- GLP1R (glucagon like peptide 1 receptor)
- PRSS21 (serine protease 21)
- LILRA1 (leukocyte immunoglobulin like receptor A1)
- CNTFR (ciliary neurotrophic factor receptor)
- ACSM3 (acyl-CoA synthetase medium chain family member 3)
- GRK3 (G protein-coupled receptor kinase 3)
- AOAH (acyloxyacyl hydrolase)
- ANGPTL2 (angiopoietin like 2)
- P2RY1 (purinergic receptor P2Y1)
- DHRS7 (dehydrogenase/reductase 7)
- PREX2 (phosphatidylinositol-3,4,5-trisphosphate dependent Rac exchange factor 2)
- COL5A1 (collagen type V alpha 1 chain)
- VDAC3 (voltage dependent anion channel 3)
- ARTN (artemin)
- CES3 (carboxylesterase 3)
- NOD1 (nucleotide binding oligomerization domain containing 1)
- GHRHR (growth hormone releasing hormone receptor)
- SH3BP2 (SH3 domain binding protein 2)
- KCND3 (potassium voltage-gated channel subfamily D member 3)
- PIK3CD (phosphatidylinositol-4,5-bisphosphate 3-kinase catalytic subunit delta)
- SEMA4F (ssemaphorin 4F)
- ZFP30 (ZFP30 zinc finger protein)
- ZMIZ2 (zinc finger MIZ-type containing 2)
- REPS1 (RALBP1 associated Eps domain containing 1)
- GPR85 (G protein-coupled receptor 85)
- NR4A2 (nuclear receptor subfamily 4 group A member 2)
- OSGIN2 (oxidative stress induced growth inhibitor family member 2)
- TFAP2B (transcription factor AP-2 beta)
- LOC57399
- GPR35 (G protein-coupled receptor 35)
- GABRR2 (gamma-aminobutyric acid type A receptor subunit rho2)
- SARM1 (sterile alpha and TIR motif containing 1)
- PLXND1 (plexin D1)
- TEX14 (testis expressed 14, intercellular bridge forming factor)
- KITLG (KIT ligand)
- ALDH1B1 (aldehyde dehydrogenase 1 family member B1)
- KRAS (KRas proto-oncogene, GTPase)
- IL11 (interleukin 11)
- KDSR (3-ketodihydrosphingosine reductase)
- YIPF4 (Yip1 domain family member 4)
- THRB (thyroid hormone receptor beta)
- COPG2IT1 (COPG2 imprinted transcript 1)
- ZC3H7B (zinc finger CCCH-type containing 7B)
- CACYBP (calcyclin binding protein)
- ANKRD12 (ankyrin repeat domain 12)
- ELOVL5 (ELOVL fatty acid elongase 5)
- CDH6 (cadherin 6)
- GOLGA6A (golgin A6 family member A)
- KIDINS220 (kinase D interacting substrate 220)
- FOXN2 (forkhead box N2)
- SLC16A3 (solute carrier family 16 member 3)
- ELAVL3 (ELAV like RNA binding protein 3)
- IFT70A (intraflagellar transport 70A)

Decreased expression (95):
- ACKR3 (atypical chemokine receptor 3)
- ADAM23 (ADAM metallopeptidase domain 23)
- APLP1 (amyloid beta precursor like protein 1)
- APOC4 (apolipoprotein C4)
- ARHGEF38 (Rho guanine nucleotide exchange factor 38)
- ARSB (arylsulfatase B)
- CA5B (carbonic anhydrase 5B)
- CAPN15 (calpain 15)
- CASS4 (Cas scaffold protein family member 4)
- CCDC85C (coiled-coil domain containing 85C)
- CLCN6 (Cl-/H+ antiporter 6)
- CLDN1 (claudin 1)
- CLDN15 (claudin 15)
- CNKSR1 (connector enhancer of kinase suppressor of Ras 1)
- CPZ (carboxypeptidase Z)
- CRIP1 (cysteine rich protein 1)
- CTC1 (CST telomere replication complex component 1)
- CYP27B1 (cytochrome P450 family 27 subfamily B member 1)
- CYP7B1 (cytochrome P450 family 7 subfamily B member 1)
- DCSTAMP (dendrocyte expressed seven transmembrane protein)
- DMTN (dematin actin binding protein)
- DSPP (dentin sialophosphoprotein)
- EFNA3 (ephrin A3)
- EHF (ETS homologous factor)
- ERCC4 (ERCC excision repair 4, endonuclease catalytic subunit)
- EYA3 (EYA transcriptional coactivator and phosphatase 3)
- FAAP100 (FA core complex associated protein 100)
- FBXL7 (F-box and leucine rich repeat protein 7)
- FKBP5 (FKBP prolyl isomerase 5)
- FOXC1 (forkhead box C1)
- FURIN (furin, paired basic amino acid cleaving enzyme)
- FUT1 (fucosyltransferase 1 (H blood group))
- GPC3 (glypican 3)
- GREB1L (GREB1 like retinoic acid receptor coactivator)
- HSPB6 (heat shock protein family B (small) member 6)
- IFNAR1 (interferon alpha and beta receptor subunit 1)
- IFT140 (intraflagellar transport 140)
- IFT54 (intraflagellar transport 54)
- IL36RN (interleukin 36 receptor antagonist)
- IL6 (interleukin 6)
- ITGB2 (integrin subunit beta 2)
- KHDRBS2 (KH RNA binding domain containing, signal transduction associated 2)
- KLF13 (KLF transcription factor 13)
- KRT31 (keratin 31)
- LHPP (phospholysine phosphohistidine inorganic pyrophosphate phosphatase)
- LINC00115 (long independently transcribed non-coding RNA 115)
- LPAR4 (lysophosphatidic acid receptor 4)
- LRRK1 (leucine rich repeat kinase 1)
- MAP3K2 (mitogen-activated protein kinase kinase kinase 2)
- MBL1P (mannose binding lectin 1, pseudogene)
- MFGE8 (milk fat globule EGF and factor V/VIII domain containing)
- MGP (matrix Gla protein)
- NABP2 (nucleic acid binding protein 2)
- NOL6 (nucleolar protein 6)
- NUP62CL (nucleoporin 62 C-terminal like)
- OR2F1 (olfactory receptor family 2 subfamily F member 1)
- OVGP1 (oviductal glycoprotein 1)
- PARD6A (par-6 family cell polarity regulator alpha)
- PARM1 (prostate androgen-regulated mucin-like protein 1)
- PCDH12 (protocadherin 12)
- PDE12 (phosphodiesterase 12)
- PEX26 (peroxisomal biogenesis factor 26)
- PHEX (phosphate regulating endopeptidase X-linked)
- PKD1L1-AS1 (PKD1L1 antisense RNA 1)
- PKD2L2 (polycystin 2 like 2, transient receptor potential cation channel)
- PLA2G15 (phospholipase A2 group XV)
- POTEKP (POTE ankyrin domain family member K, pseudogene)
- PRR7 (proline rich 7, synaptic)
- PTPN14 (protein tyrosine phosphatase non-receptor type 14)
- RAPGEFL1 (Rap guanine nucleotide exchange factor like 1)
- RNPEPL1 (arginyl aminopeptidase like 1)
- SAMD9 (sterile alpha motif domain containing 9)
- SERPINB2 (serpin family B member 2)
- SLC37A1 (solute carrier family 37 member 1)
- SLC9A2 (solute carrier family 9 member A2)
- SMR3A (submaxillary gland androgen regulated protein 3A)
- STK16 (serine/threonine kinase 16)
- STX1A (syntaxin 1A)
- SUZ12P1 (SUZ12 pseudogene 1)
- TAB1 (TGF-beta activated kinase 1 (MAP3K7) binding protein 1)
- TBC1D22B (TBC1 domain family member 22B)
- THRAP3 (thyroid hormone receptor associated protein 3)
- THUMPD2 (THUMP domain 2 tRNA and snRNA guanosine methyltransferase)
- TINAGL1 (tubulointerstitial nephritis antigen like 1)
- TLN1 (talin 1)
- TNFRSF14 (TNF receptor superfamily member 14)
- TNFSF12 (TNF superfamily member 12)
- TRIM26 (tripartite motif containing 26)
- TSC22D4 (TSC22 domain family member 4)
- USB1 (U6 snRNA biogenesis phosphodiesterase 1)
- VEGFB (vascular endothelial growth factor B)
- VGF (VGF nerve growth factor inducible)
- WDR4 (WDR4 tRNA N7-guanosine methyltransferase non-catalytic subunit)
- WNT10B (Wnt family member 10B)
- ZXDB (zinc finger X-linked duplicated B)
